Organism: Homo sapiens
Source: Harmonizome dataset LINCS L1000 CMAP CRISPR Knockout Consensus Signatures
Set type: gene perturbation
Association: gene-gene associations by differential expression of gene A following perturbation of gene B
Measurement: gene expression by L1000 assay

Increased expression (250):
LTF, CA2, S100A9, S100P, MAP7, TIMM22, CXCL14, CXCL12, S100A8, TUBB2A, KLF6, F2RL1, RGCC, KRT14, S100A7, SCGB2A2, FST, H2AC6, CXCL8, SLPI, KRT17, FABP4, CLTB, SCGB1D2, BBOX1,
SCGB2A1, HSPA1A, GPX1, SERPINB2, ADM, PROM1, KRT23, PERP, SERPINB5, H1-2, ATF3, DSP, ALOX5AP, PI3, SKAP2, PPIF, POLDIP2, SLC38A1, SERPINA3, SFRP4, ZNF91, THBS4, TACSTD2, AK1, TCL1A,
TUBA4A, AREG, ISG20, DDX21, GJA1, LGALS4, AGT, CCN2, PTP4A1, PRKAR2B, IRF7, DIPK1A, IL6ST, KRT5, EVI2A, PITX3, CX3CR1, PPP1R15A, TFF1, BAMBI, CSTA, OXA1L, CEACAM1, EDN1, MYBPC1,
VNN1, HSPA6, GOT1, ANXA3, MARCKS, RCAN1, IFIT1, WLS, THBS2, POLR2D, LCP1, PMAIP1, VCAM1, MAP1LC3B, CYBA, INHBA, ECM1, GADD45A, SLN, SRPX, CRK, SGK1, RUVBL1, H2BC12, ALDOA,
NT5E, KRT6B, EFHD1, KHDRBS3, PFKFB3, CLDN7, HSPA2, TSPAN1, CRYAB, MAPT, TNFAIP6, AZGP1, KLF2, FCGBP, MAFF, ASPN, CHST15, S100A14, PLEKHJ1, EIF4A3, LCN2, GABRP, KLK5, CD59, SERPINB1,
LOX, C3, G0S2, AK4, CD14, MMP11, ITGAM, ETFB, GFUS, BEX4, H2BC5, COMP, CD37, PLK1, PRSS8, NCF1C, TMEM45A, ARG1, PLA2G2A, SH3BGR, NNMT, RPS4Y1, CILP, AMDHD2, DUSP1,
LRRC17, CLEC3B, DEFA4, MRPS16, KRT16, DCN, CEACAM8, DLK1, FSCN1, RTN2, HSPB1, TRIM29, ADIRF, RND3, ICAM2, DEFB1, AKIRIN1, BIN1, HTRA1, DHRS9, CORO1A, DAB2, PSMD9, SNAI2, RRP12,
SPATS2L, COTL1, JMJD6, SAT1, ISG15, RARRES2, MFAP5, MUC5AC, STX7, KLF4, CIAO2B, SLC2A10, MPC1, BID, FPGS, ANPEP, REEP5, H1-10, RNF167, PLAAT3, IL1RN, CCNE1, CIB1, CDKN1A, C1QBP,
RGS10, PABPC4, WASHC4, MT3, JPT2, SUGCT, WIPI1, BRCA1, MRPL18, CAST, UBE2L6, BPI, F3, LYL1, FABP5, CRELD2, STK10, IFI27, PRSS23, IL32, SGCE, CRABP2, FMO1, CDH1, PCSK6,
UPP1, TIMM10, CYB5R1, WSB1, CDA, NOLC1, EFNA1, CD36, UGT2B28, TPM4, HSP90B2P, DCTPP1, ACKR3, IFIT3, NOSIP, GOLT1B, FOXC1, CAMP, SERPINA5, S100A12, SNRNP25, ATP6V0B, RNASET2, KRT7, FPR1

Decreased expression (249):
AGR2, GNAS, PCP4, SFTPB, MAGED1, FGFR1, PBX1, NELL2, APLP2, ALDH7A1, IKBKE, ESR1, PDGFC, CPA3, SCGB1A1, GRIA2, TPSAB1, SFTPC, REG3A, KANK2, PTCH1, CADM1, SFTPA2, LGR5, SRC,
PLCB1, MYH11, SSX1, MPPED2, SYT1, ENO2, DEFA5, PTGS2, LSM5, PRKCA, TMX4, NTS, TGM2, FIS1, SIDT2, ARL4A, EFR3A, PFDN4, WT1, USP7, NBEA, WDTC1, TBL1X, CYP2B6, CYP4B1,
SNX1, CDC42EP3, LUC7L3, SLC24A3, SNAP25, KAT2B, MICAL2, RERE, KDM5D, AMACR, KCND3, NDNF, PRDX2, PLCB3, CDK13, TMEM100, TGFBI, PRKCB, RAC1, EPHB2, CCDC92, FANCL, CHN1, RNF6, MYO5C,
CLGN, DEFA6, DESI1, SLC30A1, CDK19, SLC33A1, FAM3C, DMBT1, SORL1, SELENBP1, STX6, NOTCH2, RXRA, CCP110, ATXN1, NOTCH2NLA, HGSNAT, PIK3C2B, DVL3, DPYD, PPA2, AGRN, STON1, TMEM255A, NOTCH3,
CHRM3, INSIG1, MATN2, ACKR1, NDRG3, TNS3, GATA2, SLCO1B3, ABCC5, TENM1, GSTA4, ANGEL2, NFE2L3, ATP9A, NUCKS1, INPP5A, NEK2, DROSHA, TGOLN2, ADO, RAB5B, RPS6KC1, AMIGO2, PID1, IFT57,
GSPT2, IFT74, EIF1AY, HAPLN1, SEMA4C, JCHAIN, LDOC1, HNRNPR, CMAHP, ZNF217, MSANTD2, WWC3, CD40, IL13RA2, ADGRL2, OLFM1, TFAP2C, SFTPD, CHN2, WDR6, LAMA5, C4BPA, SLC7A8, CERK, XYLT1,
ATP8A1, NPTN, FZD6, FNBP1, IGFBP2, SPRED2, SLC34A2, FOXF1, PLCB4, NCAM1, DEGS1, NCAPD3, TTI1, TSPAN7, PSMA2, PSIP1, ZC3H11A, SLC26A2, KIF20A, BCHE, IL27RA, CFTR, PAFAH1B1, UBP1, ACSL5,
THSD7A, ARG2, RASA4, NPC1, PGC, ITGA3, NACC2, TNS1, TBL1XR1, POLD3, CNOT4, OSBPL10, EIF2AK2, KLK2, ACAD8, PCGF2, BEX1, SUV39H1, PRKDC, TNFSF13B, MICU2, PRKAR1A, FABP6, KCNJ2, ARID1A,
OLFM4, ATP8A2, ATP10B, SUOX, ITGA8, GCLC, CD1E, PHF20, MYBL1, RAP2A, STT3A, CREB3L2, MMP2, AQP1, HYOU1, SRSF11, GANAB, FLRT3, SRRM2, CCDC47, AKR1B1, SRPRA, HMGB1, XPOT, SLC37A4,
PIKFYVE, KLF3-AS1, XK, ASPM, TRIB3, ZBTB20, HS3ST3A1, NUMA1, GABRE, PAGE4, KDR, MAGEA3, MAOA, CBX5, NMNAT2, RBFOX2, ISL1, SERINC5, RDH11, GPR161, CSAD, KIAA0232, EXPH5, RASSF9

Gene set: KLRF1
killer cell lectin-like receptor subfamily F, member 1. KLRF1, an activating homodimeric C-type lectin-like receptor (CTLR), is expressed on nearly all natural killer (NK) cells and stimulates their cytoxicity and cytokine release (Kuttruff et al., 2009 [PubMed 18922855]).[supplied by OMIM, Oct 2009] (NCBI Entrez Gene Database, 51348)
Link: https://ncbi.nlm.nih.gov/gene/51348
